Perturbed factor: CREB1 (DataSet_01_273)
Organism: Homo sapiens
Source: KnockTF
Method: differential expression after knockdown or knockout of a transcription factor or cofactor; direction is not given

Most changed genes, in the source's order (500):
PI16, DYNLRB1, PSAT1, PRDX3, CSTB, PHGDH, HMGCS1, CXXC5, USP38, RAB8B, METAP2, PIP4K2A, GIMAP4, MED20, PIMREG, DESI1, ALOX5AP, SELL, RFC3, HPGD, RAP1GAP, ATP6V1A, SEC22B, WBP2, KRT1,
ANXA1, RDH11, NINJ2, EVI5L, MAPK3, TMEM154, LOC147727, PKIA, DCTPP1, ARHGEF10, SLC7A5, NUCLEOLIN, HES4, ALDOC, LYAR, LRRC28, ALDH1A2, TMEM98, ASGR1, ZCCHC9, SH3TC1, SIX6, MBP, SHISA2, RPUSD4,
MAP6D1, ADIPOR1, MRPL52, LDLR, ANXA2, LTA, CD2, CDCA8, CAND1, TINF2, CCDC92, SRGN, POLA1, CLCA1, MBNL1, GAPVD1, DLAT, IDH3A, FEN1, FYB1, FCGRT, SNORA12, MAP3K7, ZNF467, APIP,
ARPC1A, GIMAP7, TXN, STAMBP, JUN, EDEM1, VPS26A, CRABP1, ARHGAP1, GYPC, TMEM9B, MKRN2, HCLS1, FKBP5, PLS1, RNU4ATAC, ACTN1, ADGRG1, EMC6, DNAJC7, GPT2, VPS37C, EXOSC8, PAFAH1B1, ID1,
XPNPEP3, MICB, CD7, CD28, ETV6, ITGAL, TAL1, CBX6, CYB561A3, HELZ2, ELMO1, HMGCR, ID3, UBE2V2, HINT3, TFDP1, JUND, PPIA, TRIM8, BRIX1, STK36, BBX, PEA15, MORF4L1, RRP1B,
GIMAP5, VPS37B, TXNDC12, MAPKAPK3, MT1G, ATOX1, RPL29, RAB21, MRPL32, DUSP19, AP3M1, XPR1, MCM10, SLC33A2, MTHFD2, CBR4, STX6, TENT5C, ANKRD37, ITK, LGTN, DYNLT1, SNAPC3, SLAMF6, HDDC2,
PIP5K1C, SCD, RPRD1A, HMMR, HMGA1, ZFAND6, KCNMB1, CREB3L2, MYC, PLIN5, ARHGDIA, CD83, KIAA1191, ZNF91, IFT122, DNTT, MYOM2, TNFRSF4, TCTN1, NR1H2, AURKA, PLAC8, SLC4A7, RASGRP2, LIPA,
FGD5, POLR3C, IMPDH2, FRMD8, INPP5D, KPNA3, SHMT2, UGDH, RAB7A, ABHD3, NDRG1, STT3B, SPHK2, RNF34, CCDC117, HEYL, PDHB, BLOC1S1, PLPBP, SNX5, DHCR7, PLXNB1, TAF15, SNX27, COG2,
ZNF689, ZNF821, ATP6V0A2, TNFAIP8, SLC44A1, CDC42SE2, HSDL2, ASH2L, GOLT1B, ABRAXAS1, ISG15, TMED4, INSIG1, CRCP, ACTG2, SAMSN1, STAMBPL1, SASH3, SERPINA10, EIF3J, SSB, LOC100128288, RCN1, TM9SF2, CPT2,
ACAT2, SYT11, IGF2BP3, NKG7, MED16, DTX1, ADPRS, PRKAB1, PANK1, NKIRAS1, ATP6AP1, BTG3, HSPA9, H2AC20, NDE1, CLCN3, TTC1, BEGAIN, LGALS1, STAT6, MTPN, GNB1, BUD23, MFHAS1, XPO5,
RHOC, IGLL1, MAP1S, CELSR3, H2AX, CEP55, DAPP1, MRPS34, MRFAP1, ATP2A2, BATF3, PACSIN2, CHST7, HLTF, FAM13B, BRI3BP, IVNS1ABP, PIAS4, NOTCH1, JAM3, BLZF1, GCHFR, RNF212, PBK, MTMR6,
PFKFB3, CATSPER2, MVD, CKAP2, CNOT9, HES6, LOC401397, KIF7, SLC16A3, ALKBH2, ITPRIP, SLA, ZNF524, MLEC, DDIT3, RAB2B, VWCE, GLG1, CCBE1, LSS, CLINT1, TOMM70, BCAT1, WASF2, PFKFB4,
KCNH6, NSUN2, LRP8, CD8A, SIAH1, SLC39A10, EID2B, SPRY1, FAM120AOS, SLC11A2, EPDR1, GNE, PPP1R16B, LILRB1, BMS1P1, LOC100190938, HHIP, NUMB, SWAP70, SLC71A3P, PPM1M, LOC284023, LRTOMT, H2BC12, APBB3,
FCGBP, TOR1AIP1, FAM117B, MTHFD1L, NDFIP2, MRM3, CHI3L2, PRPS1, RTL6, GIT2, DOCK10, CRADD, RPL7L1, TIMM22, NOSIP, SLC25A51, SLC35B3, HSD17B12, TMEM17, PDLIM1, ALCAM, MAEA, SKAP1, BRSK1, LAGE3,
UBE2E2, CRK, ZNF518B, NECTIN3, KCTD10, XTBD1, NICN1, NSUN6, ZBTB4, SIX5, FBXO45, NFKB1, GRK5, CDK5RAP3, HACD1, CREB1, USP10, KCNK12, GIMAP1, SPC24, LEF1, EIF2S1, RRM2, ZNF593, ERN1,
RASGRP1, DNAJB1, RAB32, COQ5, FKBP14, SREBF1, TRIB3, AMDHD2, NBN, FRAT2, BPNT2, H2BC9, ABCA1, KLF13, KBTBD2, DYNLL1, FDPS, DRAP1, PDRG1, ITGA4, TMEM185B, FTO, MIR1228, GPSM1, PRPF38B,
MRPS27, PTCRA, RAB3GAP1, CRTC3, CCDC125, TRAPPC6A, AAGAB, RPE, USP14, IFT74, TFAP2C, BSCL2, PGGHG, RB1, FHL1, CYTH2, PLRG1, THOC6, PARP4, ZNF362, ERCC2, GARIN5A, SAP30L, GRAMD4, ZNF486,
ZNF652, TOX, IGF2R, RNF130, PTGER4, ZNF521, PKM, RHBDD2, PLOD1, RBM23, ZMAT3, TMED3, FAM131A, CCDC90B, ZRANB2, FKBP11, PPP1R16A, KLHL18, SPN, PITPNB, PPAT, CLEC16A, VAMP5, IDI1, ALAD,
AIRE, TMEM181, LOC255167, BRD3, XRCC5, ZNF549, RAB33A, TGIF2, EXOSC6, SLC2A6, EYS, ULK1, STX2, CTSC, NOP16, BRPF3, TRIM32, KAT2B, TST, ATAD2, FOXJ2, KCTD5, RBM3, CHUK, PPP1R18,
RAC2, TGOLN2, OAF, COPA, RBM38, IL10, B4GALT5, PIK3R2, PALD1, UBXN4, ANXA2P1, CAVIN1, ETS1, FAR2, YWHAZ, SLC39A11, ARL16, LGALS3BP, BIRC2, SELENOS, MCM8, AP1S1, MAPKAPK5, MCOLN2, EPHB6
